Organism: Homo sapiens
Source: Enrichr library LINCS L1000 Chem Pert
Set type: genes differentially expressed after treatment with a drug or compound
Resource: https://clue.io/

Up-regulated or higher (68):
AAK1, ACBD3, ADCY2, ADH5, AKT1, ARHGAP28, ARHGAP35, ARHGEF3, ARID5A, ASMT, AURKA, BATF, C1QL1, C2CD5, C5, CA12, CAT, CBLL1, CCHCR1, CCL25, CCNC, CCND2, CDC25B, CDHR1, CDK2,
COL8A2, CREB3L1, CROCC, CRTC3, CRY2, CYP2W1, DCAF10, DEFB1, DNAJC9, DPP3, DPT, DSG2, EI24, EP400, ERLIN1, FBXL12, GABBR2, GAPDH, GDI2, GRID2, H4C4, HLF, JUN, MAIP1, MNAT1,
NAXD, NOTCH1, NPRL3, RBM15B, RETREG2, RRP8, SLC30A10, SNCA, SORBS3, SPAG7, SPINK2, SPPL2B, SQLE, STX1A, STXBP2, SYK, TRIM13, USP14

Down-regulated or lower (14):
AMD1, ARHGAP25, CACNA1I, CLN5, CRLF1, DCSTAMP, DDX19A, DUSP4, EED, GPR63, IFNA14, NPAS2, PRAMEF11, TCTN3

Set: CPC013 VCAP 6H-BRD-K80786583-10.0
